Experiment: PITX2 KO 786O HUMAN GSE67844 RNASEQ UP
Species: Homo sapiens
Database: ChEA3 benchmark signatures
Content: genes that go up after a single transcription factor is knocked out, knocked down or overexpressed (GEO study)

Genes (483):
A2M, ACSL4, ACTA2, ACTC1, ACTN1, ACTR2, ACTR3, ADAM9, ADAMTS9, ADD3, AFDN, AFF4, AGL, AHNAK, AKAP6, AKAP9, AKR1B1, ALPK2, AMOT, ANK3, ANKRD1, ANOS1, ANP32E, ANXA5, AP1S2,
ARF4, ARHGAP29, ARHGAP5, ARL5B, ARL6IP5, ARPC2, ASPH, ATM, ATP13A3, ATP5F1A, ATRX, AZIN1, B2M, BBX, BCAT1, BCLAF1, BIRC6, BLTP1, BMP5, BMPR2, BNIP3, BNIP3L, BRWD1, BTAF1, BTBD1,
BZW1, BZW2, CADM1, CALD1, CALM2, CALU, CAND1, CANX, CAPRIN1, CAPZA1, CAPZA2, CCDC14, CCDC141, CCDC88A, CCN2, CCNG1, CCT2, CCT3, CCT6A, CD164, CD46, CDC42, CDC50A, CEMIP2, CEP170,
CFL2, CHD9, CHRM2, CIRBP, CLCN3, CLIC4, CLK1, CLTC, CMYA5, CNBP, CNTN5, COL3A1, COL4A1, COL4A5, COL5A1, COL5A2, COL6A3, COPB1, COPB2, CRABP2, CSDE1, CSRP3, CTNNA3, CXCL12, CYCS,
DDX17, DDX24, DDX3X, DDX5, DDX6, DGKH, DGKI, DHX9, DICER1, DLD, DMD, DNAJA1, DNAJC10, DPYSL3, DSP, DST, DSTN, DYNC1LI2, EDNRA, EEF1A1, EIF2S3, EIF3E, EIF3M, EIF4A2, EIF4G2,
EIF6, EMC10, ENAH, ENC1, ENO3, EPRS1, ERBIN, FABP3, FAM199X, FAR1, FAT1, FBF1, FBN1, FERMT2, FHL2, FILIP1, FLNB, FLRT2, FN1, FNDC3A, FRMD6, FSTL1, FTL, FXR1, G3BP1,
G3BP2, GABRP, GALNT1, GAPDH, GDI2, GHITM, GNG12, GOLGA4, GOLGA8A, GOLGB1, GOPC, GPC6, GREM1, GUCY1A1, H3-3A, H3-3B, HDAC2, HECTD1, HIF1A, HIPK3, HMGA2, HMGB1, HMGN1, HNRNPA1, HNRNPA2B1,
HNRNPA3, HNRNPC, HNRNPDL, HNRNPH1, HNRNPH3, HNRNPK, HNRNPU, HSP90AA1, HSP90B1, HSPA8, HSPD1, IGFBP3, IGFBP7, IL6ST, INHBA, IPO7, ITGA1, ITGAV, ITGB1, ITGB6, ITPRID2, IVNS1ABP, JAG1, JMJD1C, KCTD12,
KIDINS220, KIF5B, KLHL41, KTN1, LAMB1, LAPTM4A, LDHA, LDHB, LGR4, LMAN1, LNPEP, LPP, LUC7L3, MACF1, MAGED2, MAPRE1, MARCHF6, MARCHF7, MAT2A, MATR3, MCFD2, MCL1, MDH1, MEIS2, MIB1,
MICAL2, MKLN1, MMP2, MORF4L1, MORF4L2, MSRB3, MT-ATP8, MT-CO2, MT-CO3, MTRNR2L1, MTRNR2L12, MTRNR2L8, MTUS1, MUC16, MXRA5, MYH10, MYH9, MYL4, MYL6, MYLK, MYOCD, MYOZ2, MYSM1, NAP1L1, NARS1,
NCAM1, NCKAP1, NCOA4, NEBL, NEK7, NEXN, NFAT5, NIPBL, NKTR, NPM1, NPPA, NREP, NRK, NUCKS1, NUDT21, NUDT4, OGA, OGT, OSBPL8, OSBPL9, P4HA1, PANK3, PBX1, PDCD6IP, PDE4DIP,
PDGFRA, PDLIM3, PDLIM5, PDPK1, PGAP1, PGK1, PGM3, PHF3, PHF6, PHIP, PHLDB2, PICALM, PJA2, PKIG, PLCXD3, PLK2, PLN, PLOD2, PLS3, PNISR, PNN, POLR2B, POPDC2, POSTN, PPIA,
PPIG, PPM1K, PPP1CB, PPP1R12A, PREPL, PRKAR1A, PRP4K, PRPF40A, PSD3, PTAR1, PTMA, PTN, PTPRD, QKI, RAI14, RANBP2, RB1CC1, RBBP4, RBFOX2, RBM25, RBM39, RBM5, RBPJ, RDX, RGPD6,
RGS5, RHOBTB3, RICTOR, ROBO1, RPL11, RPL15, RPL17, RPL21, RPL22, RPL26, RPL27A, RPL30, RPL31, RPL36AL, RPL39, RPL4, RPL41, RPL5, RPL9, RPL9P8, RPS15A, RPS17, RPS18, RPS20, RPS23,
RPS24, RPS25, RPS27, RPS27A, RPS3A, RPS4X, RPS6, RPS7, RPS8, RSF1, RSL24D1, RUNX1, SACS, SCAF11, SCG2, SCOC, SCRN1, SEC31A, SELENOW, SEPTIN6, SEPTIN7, SERBP1, SERINC1, SERPINE2, SESN3,
SETX, SF3B1, SFPQ, SFRP1, SH3BGR, SH3BGRL, SKIC3, SKIL, SKP1, SLC16A1, SLC25A3, SLC25A36, SLC27A6, SLC2A3, SLC7A5, SLC8A1, SMARCA1, SMCHD1, SMG1, SMIM29, SMPX, SMYD1, SON, SORBS2, SPCS3,
SREK1, SRP9, SRSF11, SRSF5, STAG2, STARD4, STK38L, STMN1, STT3B, SUB1, SUCO, SULT1E1, SYNCRIP, SYNE1, SYNPO, TAGLN, TAOK1, TARS1, TAX1BP1, TBL1XR1, TECRL, TFRC, TGFBI, TGM2, THBS1,
TIA1, TM9SF3, TMEM167A, TMSB4X, TNNI1, TNNI3, TNNT2, TNPO1, TOMM20, TOP2B, TPI1, TPM1, TPM4, TPR, TPT1, TRIP12, TSC22D1, TTC3, TTN, TXNIP, U2SURP, UACA, UBB, UBC, UBE2D3,
UBE2E1, UBE2J1, UBE3A, UBR5, UBXN4, UGP2, UQCRC2, USP34, USP47, VCAM1, VCAN, VCL, VMP1, VPS13A, VPS13C, VPS35, WAC, WDR1, WEE1, WSB1, XPO1, XPO4, XRCC5, YWHAZ, ZC3H11A,
ZDBF2, ZFR, ZFYVE16, ZMYM2, ZNF24, ZNF292, ZNF638, ZRANB2
